# CRCGN015_MCF10A.WT.HP_24H:I17

Organism: Homo sapiens
Source: Harmonizome dataset Carcinogenome Chemical Perturbation Carcinogenicity Signatures
Set type: small molecule perturbation
Association: gene-small molecule perturbation associations by differential expression of gene following small molecule perturbation
Measurement: gene expression by L1000 assay

hc yellow 4 33.27 um perturbation at 24 h in MCF10A.WT.HP (Carcinogenome)

Increased expression (30):
PPARG, AGR2, STK10, MCOLN1, GNA15, COMP, SESN1, MS4A4A, MYC, PDIA5, USP7, CASP7, RRS1, PHKG2, ZNF276, CARHSP1, COMMD3-BMI1, SIGLEC1, LILRB5, EXOSC10, PIGP, LOC124905743, MRC1, LYVE1, TSPAN6,
PARP12, PRKCH, DEXI, EVI2B, PCDHB11

Decreased expression (36):
ITGAE PRPF4 DHRS7 PUF60 HMG20B CREG1 RGS2 SLC5A6 TRIB3 PIK3C2B VDAC1 SOX12 BIK CDKN1B FAIM IL21R EOLA1 TENT4A NDRG1 ATP11B GDF15 BCAS4 PRR15L BLNK CXCR5
ZNF804A MOSPD1 CARS1 CD81 DSTN SNCG CBX6 P2RX5 CD9 SCPEP1 EFHD1
